Gene set: EDC4
Species: Homo sapiens
Database: Harmonizome dataset CM4AI KOLF21J CRISPRi Gene Perturbation Atlas
Description: enhancer of mRNA decapping 4.  (NCBI Entrez Gene Database, 23644)
Set type: gene perturbation
Association: gene-gene perturbation associations by differential expression of gene A following perturbation of gene B
Measurement: gene expression by RNA-seq

Increased expression (276):
ITLN2, GRHL3, TSPAN8, TBX10, DEFB135, CD96, COL28A1, LHCGR, APP-DT, SLC28A2, SLC8A3, MMP3, ZMYND10, DHRSX, RIN1, LIPH, MATCAP2, CLDN14, PLPP4, GAGE10, SGCG, TMEM176A, UGT1A8, DUSP9, NWD2,
ANKRD53, ICAM4, ZNF804B, OLIG2, CHAC1, SULT1A4, BTC, MEI1, OR2AG2, GLUD2, TNNI1, FGL2, TOMM20L, TM4SF20, TBX18, OSR2, SKOR2, FBXO4, TNIP3, TCAF2, IL2RB, HLA-DPA1, SP5, RTP4, GAD2,
GAD1, SLC10A6, RNASE7, ELMOD1, FAM81B, BHMT2, MUC20, SPINK14, BIRC3, IRS4, ADAMTSL5, GSG1, TNFRSF9, OXCT2, ZNF324B, FABP12, ACVRL1, DLL4, AVPR2, CIMAP1C, UGT2A1, HNF1B, DLK1, ACE2, GPR85,
VCX3B, ZNF98, C7, NR0B1, ATP2B3, SLC12A1, CCDC42, GATA6, GATA1, LOC124903233, GBP4, CAPN1, CD300LF, PNLIPRP1, POM121L2, LMNTD1, BDKRB1, MYPN, DOK2, PCP4L1, PRR18, SCN7A, MS4A6E, PIGZ, LAPTM5,
STKLD1, CD5, CD93, CSRP3, NAPSA, SERPINA12, CELF3, DHDH, FPR1, HHEX, PVRIG, SLAMF1, UROC1, ULBP3, AASS, CHRD, ITK, PCDHB10, PCDHB12, MAP1LC3C, PCDHA7, FOXD1, NXPH3, GPT, PCDHGB6,
FAM177B, KCNF1, CLEC4C, C22orf42, DRD3, VWA7, HELT, CER1, ZNF80, SLC22A24, P2RX3, GOLGA6A, PRM1, EMX2, NPPA, GAL3ST2, CCDC159, TXNIP, OR56A3, SUPT20HL1, LCT, CERKL, HCRT, AQP3, ANKRD65,
FBXL22, KLK6, C1orf105, NMBR, POU4F1, XRCC3, ITGA8, SFTA2, SLC17A3, MB, VMO1, PDK4, PTCH1, NKX6-1, LOXHD1, QRFP, SVOP, PEX5L, ARHGEF37, LY96, UBALD2, FAM91A1, CRHBP, JARID2, SLC38A3,
RGS8, AEN, SLC36A3, GPR50, TMPRSS12, KCNH8, CD8B, WFDC13, PARP15, GH2, BARHL2, ACTR3C, ABCA12, ABCA10, TGM4, ANGPTL5, MMP13, P2RX7, SLC25A21, IRX4, BATF2, ZC3H11B, ADAMTS18, CD101, NLRP3,
IL37, PUM1, CEACAM16, IFT80, ELMO3, HEY2, SLC10A7, CACNA2D3, TMED8, RLN2, PTCD2, KLF12, H2BC17, GABRB3, DHX58, UBE3A, AKAP7, KMT2C, PRXL2B, TRAF4, CEP126, TPST1, XKR7, CYP2S1, CLDN4,
NHERF1, BAZ2B, MACIR, OPRD1, SEC22C, SLC18A2, ARPP19, ID1, SDC1, IFITM1, SSBP2, DHX30, SLC2A3, RCOR2, SHROOM3, CLDN6, HAPLN1, H2BC12, TM2D3, NAV3, MAD2L2, TDRKH, GRM5, FLCN, PRSS8,
LANCL1, CAMKK2, CDKL5, USP9X, TRIM71, SMNDC1, RAB7A, CLK3, SQSTM1, ESYT2, HES1, CD109, MAPK14, KMT2E, VGF, PHF13, TMSB4X, ZFP41, SORBS2, SDCBP2, SIGMAR1, ENO1, PNRC1, CRYM, USP42,
MAPKAPK5

Decreased expression (172):
H4C13, RPS17, AKAP3, RPL19, RPS14, RPL5, GRHL1, TSHZ1, FGF18, CDKN1C, SUMO4, SHE, RGPD6, RPS3A, LTBP2, DNAJB2, ETV7, CCDC83, SMIM1, PRDX1, SSPN, KIF19, CREB5, GABRG1, THEM6,
EIF2S2, RPS15, NME2, FOXN4, MUSTN1, ZNF99, MEP1B, RPL23, YTHDC2, RPL22L1, LMO1, SEC61B, RPL30, SH3RF3, GNAT2, RPS10, FMO1, BRINP2, C9orf43, RPS12, OVGP1, VPS9D1, NICN1, TIGD6, ABHD15,
SNU13, SSR3, RPS25, MAP6, GDPD5, AHCYL1, SAMD11, PELI3, LGALS14, ASIC2, ZNF222, OPTC, ZNF776, DFFB, C19orf81, SEMG1, DDX4, NAP1L2, HHAT, HIPK4, DENND4A, MEX3B, YBX1, BACH1, RPS3,
ORC2, SNN, DOHH, ZNF700, RPL41, ZNF668, SLC4A10, PHEX, PPP2R5C, RBM6, RPS28, PPP1CC, PLXNA1, COX7C, UBA52, NOL12, RPS15A, RPL26, RPL32, CCT8, CSTB, RPL27A, LAMB1, PSMD7, RPS6,
PARK7, CHCHD10, CFAP92, RPL3, RPS27A, RPL18A, COPS9, NACA, RPSA, NDUFAB1, CYTH3, TENM1, B3GAT2, HMGN1, SMIM20, PARP11, RPL12, KDM7A, RPL14, SELENOH, PITPNM2, RPL27, NAGPA, RPL10, C4orf36,
MPND, NPY, MORN2, RPS18, RPS7, WDR33, SEMA4F, PTGES3L, TRAPPC1, ACTB, PLK4, RPLP1, SRFBP1, SRSF9, RPL36, EEF1A1, PPP4C, RAB10, SRSF11, RPL34, ADGRB2, POFUT1, EIF5A, RPS24, SERINC2,
SNRPD2, NASP, ZCCHC9, GBF1, ZW10, COL4A4, SCAI, ABCC10, PRRG4, POLR2F, ASAP2, PTP4A2, CDK9, TRIM28, THSD7B, LPIN1, POLR2K, UBE2M, CIAO2B, DNMT1, RNF185, AKT2
